Gene list: iproniazid-5458
Species: Homo sapiens
Database: Harmonizome dataset CMAP Signatures of Differentially Expressed Genes for Small Molecules
Set type: small molecule perturbation
Association: gene-small molecule associations by differential expression of gene following small molecule perturbation
Measurement: gene expression by microarray

Increased expression (100):
GK3 ADORA1 CTNS CACNA1D CDK14 RGS7 ABCA7 NF1 PPP4R4 PCDHGA8 CABP2 ITIH5 SPRY1 ACVR1B MUC4 VAC14 HPX GSK3A APOH KLK13 MOG CNGB3 PRKAR1B TNFRSF10C CLBA1
CLSTN2 HDAC7 RGS5 TICAM1 FEZ2 AHNAK NPR1 IGFBP3 IL17RC APOE ALDOB SMR3B CEP295 HDAC11 MAOB SH3BP2 ZMAT4 PRELID3A DCAKD PTMS PIGR TBC1D22A LLPH SLAMF1 HMGN5
PRY ERN2 PARVA BCL2A1 C3orf18 NR4A3 APC GK OTC RRBP1 UGT2B15 TNFAIP2 TBC1D1 COX6A2 PTX3 ITGB4 DUSP26 TRIM21 GAS7 HIC2 MIP ATP10B PTPN7 ANKH VPS13C
FBXO2 RUNDC3A ST6GAL1 ZNF750 NDUFA2 DNALI1 CCL5 TSPAN9 FOXD2 CYP2D6 SLC38A4 TMEFF1 DOCK5 ADGRG1 HNF1B LILRB3 SLC7A8 MYO7A SLC35E2A B3GNT3 JMJD4 PDE4DIP RORA H4C5 PCDHGC3

Decreased expression (98):
ABI3BP, ACBD4, ACTL8, AHDC1, ALPK1, ARHGDIG, ARHGEF17, ARHGEF6, ARRB1, ASB9, ATP7B, ATP8B1, B3GALT4, B4GALNT1, B9D2, BRINP2, BTBD2, C10orf95, CAPRIN2, CEBPA, CEMIP, CLGN, CRY2, CST6, CUEDC1,
DAPP1, DDX54, DSCAM, ELMO3, ENTPD5, EXD3, EXO5, FGF23, FOSL1, FURIN, GLB1L, GLRA1, GPNMB, GSTA4, GTF2A1, H2AC14, H2BC17, HMOX1, IRF6, ITGA10, LGALS3BP, LHX6, LIN7B, LOC100286895, LRP3,
MAPKBP1, MFAP2, MICOS10P1, MPP3, MRPL52, MUL1, MYO1E, NES, NKAIN1, NPFFR1, OAS3, OPA3, OSMR, PCDHB8, PLEKHO1, PMCHL1, PODNL1, PRKCE, PSG4, RCAN3, RFXAP, RGS2, RNF39, S100A9, SAYSD1,
SDC3, SEMA4A, SENP7, SERPINE2, SIX1, SLC3A1, STEAP1, STRA6, TARP, TBX19, TMEM242, TMEM45A, TPST2, TRAF6, TUBG2, USB1, VASH2, VIPR1, WDR91, ZMAT5, ZNF329, ZNF446, ZNF747
